diffuse large B-cell lymphoma DOID-0050745 mouse GSE6136 sample 688
Mus musculus, Enrichr library Disease Perturbations from GEO

Study: GSE6136
Set type: genes differentially expressed in disease samples or models against controls
Resource: http://www.ncbi.nlm.nih.gov/geo/

Up-regulated or higher (263):
H2-DMb1, Immp1l, Gmfg, H2-Oa, Malat1, Ctsb, Pkig, Lgals1, H2az2, C1qb, Emp3, Napsa, Psenen, Ackr3, Herpud1, LOC100041885, Dusp1, H2-DMa, Scand1, Plbd1, Adamdec1, Ppdpf, Crip1, Ncf4, Pex39,
Rps14, Amy2a4, Atp5mj, 2700079J08Rik, Rnh1, Tmsb4x, Rpl34, Atp5f1e, Jchain, Alad, Pfdn5, H2-L, Ubl3, Itm2b, Cox6c, C2, Rpl8, Atraid, S100a4, Ndufa6, Slamf9, Crbn, Ctsd, Lamp1, Capg,
Rabac1, Ltb, Clic4, Rtn4, Gnb2, H2bc13, Hck, Sdhb, Rdh12, Cyfip1, Lamtor4, BC094435, Actr2, Ahsp, Psmb9, Mfge8, Gm3579, C1qa, Mrpl57, Unc119, Rps3a1, Lgals3, Myl12b, Srgn, Vcam1,
Serpina3g, Ndufb9, Ryr1, Serpinb1a, Ctsc, Blk, Cmpk1, 3930401B19Rik, Cox4i1, Pla2g2d, C3, H3f3a, Pafah1b3, Atp6v0e, Laptm4a, Rpl37rt, Alas2, Polr1d, Tmbim6, Cox14, Rps7, Gm4076, Vim, Ptprcap, Gm10221,
Psap, Rack1, Ly86, Rbm3, Rpl10a, Ly6d, Cdc42se2, Psmb10, 1200015M12Rik, Ndufa7, Hba-a2, Chi3l1, Lyz2, Chchd2l2, Atp5mf, Mcl1, Tyrobp, Lyz1, Nme1, S100a11, Dazap2, LOC433053, Uqcr11, Ass1, Uchl3,
Cox7a2, Stk17b, S100a10, Sla, C1qc, Lgals3bp, Cmah, Tmsb10, Rnaset2a, 1110059E24Rik, Cd79a, AF067061, Psmb8, Cd81, Crlf2, Lat2, Rps25, Spib, Rps16-ps2, Txndc5, Mpeg1, H2-Aa, Egln2, B2m, St3gal6,
Polr2k, Tspo, Mtm1, Ndufc2, Itm2c, Rhob, Cox6b1, Rps15a, Ptpn22, H2-K1, Ftl1, Eef1a1, Hint1, Cybb, Avil, Shisa5, Ndufb4, C1s1, Eif3e, Smpdl3a, Ctss, Sypl1, Csf1r, Coch, Gpx1,
Ptpn18, Ca2, Grcc10, Coro1a, Rps27a, H2-Eb1, Hebp1, Pld4, Rpl17-ps9, Calm2, Sqstm1, Rpl12, Lipc, AW112010, Plac8, H2-Ab1, Cd2, Tcf4, Selenof, Cst3, Clk1, Tsc22d3, Hbb-b1, Igkv8-30, Ndufb11,
Kctd12, Xtbd1, Btg1, Spcs1, Apoe, Lsp1, Cd68, Gpx4, Sec11c, Fth1, Pgls, Dynlt1a, Cxcl9, Ccl5, Anxa2, Clu, H2-DMb2, S100a6, Htra1, Blvrb, E430024C06RIK, Fah, Slc4a1, Cfp, Cxcr4,
Iglv1, Atp5mc2, Sat1, Ctsh, Tuba1a, Rac2, Psmb3, Sapcd1, Adgre5, Serinc3, Micos13, Sub1, Vamp8, Aqp1, Serping1, Klf2, Stk38, Aldh2, Serp1, Cyp4f18, LOC664787, Mpc1, Mdh1, Apobec3, Cd79b,
Serpina1a, Ctsz, Ctse, H3f5, LOC630855, Gm2a, Cyba, Clic1, Fos, Gns, Acp5, Mela, Ptpn1

Down-regulated or lower (337):
Pgam1, Hspd1, U2af1, Dnaja1, Cct6a, Stmn1, Trim30a, Impdh2, Snrpg, Tma7, Hprt1, Pim2, Gpi1, Gapdh, Ucp2, Lcp1, Nme2, Hmgb1, Sucla2, Psat1, Nap1l1, Bnip3, Bcl2a1a, Fh1, Pclaf,
Rpl26, Nfkbia, Sqle, Stap1, Rpl23, Irf8, Gm9790, Eif4a1, Nsun2, Dennd11, Msmo1, Ptprc, Smc4, Cbfb, Gm16374, Calm1, Hnrnpab, Utp4, LOC100045866, Hax1, Morf4l2, Nop58, Rps6-ps4, Nucleolin, Cox6a1,
Slc25a3, Cacybp, Slfn2, Mdh2, GM19420, Blnk, Atp5pb, Timm23, Aldh9a1, Pnp, Tmem243, Npm1, Psmc3, Macroh2a1, Rplp2, Dnmt1, Ube2e1, Il4i1b, Hat1, Dek, Mcm3, Ppa1, Rbbp4, Calr, Gm13430,
Rps6ka1, Ywhae, Txn1, Arpc2, Pbdc1, Acat2, Ssrp1, Slc16a1, Txnrd1, Cct7, Atp5pf, Srsf1, Srm, Rnps1, Rpl4, Eif5, Cct3, Rpl27, Ybx3, Ssr3, Fam162a, Rpl39, Rilpl2, Nfkb1, Scd2,
Anp32e, Nop56, Hnrnpa2b1, Hnrnpf, Tkt, Gm2223, Fen1, Psma6, Rrm1, Eif2s3x, Eif1, Ddx1, Mrfap1, Psmd14, Tnfrsf13c, Topbp1, Cdk2ap1, Ppia, Tra2b, Ccl22, Eif4a3, Pdap1, Cct8, Lpxn, Cct2,
Samsn1, Batf, Cd52, Uqcrb, Dhx15, Set, Eef1b2, Phb2, Eif4g2, Rpl10, Hnrnpu, Hmgcs1, Snrpa1, Ms4a6b, LOC100503055, Cdv3, Eprs1, Igh-VJ558, Hnrnpa3, Ahcy, Rps2, Pcbp1, Rbbp7, Kpna2, Ptma,
Eif5a, Rpl22l1, Ybx1, Rbmxl1, Prelid1, Uqcrc2, Gm11847, Rpa1, Api5, Selenoh, Pabpn1, Morf4l1, Hsp90ab1, Ms4a4c, Rps8, Igkv12-46, Sfxn1, Dbi, Rab8b, Egr2, Usp1, Cycs, Ndufab1, Fbl, Tpi1,
Psma5, Swap70, Ighg2b, Eno1b, Morf4l1-ps1, Tcp1, Cyc1, Igkv6-25, Dynll1, Saa3, Pdia6, Rps27l, Bcar3, Cks1b, Gm13363, Gng10, Celf1, Uba52, Manf, Utp3, Ran, Pgk1, Hnrnpc, Actg1, Emg1,
Cox17, C1qbp, Hspa8, Qdpr, Hmgn1, Mcm4, Chordc1, Gnl3, Tceal9, Paics, Rpl14-ps1, Tuba1b, Tpm4, Hsp90aa1, Dnajc9, Nars1, Fcer2a, Fdps, Nono, Mef2c, Acsl5, Fcgr2b, Ccna2, Mcm6, Hspa9,
Vbp1, Cfdp1, Aicda, Rab5if, Atp5mc3, Gm3150, Pfn1, Idi1, Pkm, Ighg1, Ifi27l2a, Hars1, Prkar1a, Ifi47, Gmnn, Anp32b, Lyar, Rrs1, Rgs2, Ezh2, Hsph1, Cd83, Cyp51, Pebp1, Vcp,
Srsf2, Tfdp1, Sdf2l1, Cd53, Hmgn3, Eif3c, Timcc, Psmc4, Ipo7, St6gal1, Rpl41, Tipin, Ighg, Psma4, Mcm5, Lmo2, Cfl1, Gm6788, Fkbp3, Eef1g, Chchd2, Zfp36l1, Slc25a5, Ddx3x, Rps26,
Cltc, Ywhah, Prim1, Pcna, Pdia3, Uba2, Hmgn2-ps1, Kpnb1, Rpl14, Rps24, Serbp1, Zc3h15, Atp5f1d, Hspa4, Rpl13a, Igkv15-103, Gm8225, Hspe1, Rpl28, Irag2, Nutf2, Syngr2, Trim27, Ppid, Aldoa,
Rrm2, Hspa5, Selenow, Rpl7, Top1, Slbp, Psme2, Mcm7, Pa2g4, Cks2, Ranbp1, Ldha, Ptges3, Prdx1, Polr2l, Asns, Pdcd5, Igkj1, Erdr1x, Birc5, Sumo2, Hells, Eif3g, Ddx39a, Mrpl45,
LOC100044627, Gm10268, Cd72, Ccnd2, Isyna1, Ywhab, Cox5a, Cntd1, Mif, Hnrnpd, Ccl3, Eif3i
